Gene list: BRD-K02562327_-666_A375_6.0_h_10.0_um
Species: Homo sapiens
Database: Harmonizome dataset LINCS L1000 CMAP Signatures of Differentially Expressed Genes for Small Molecules
Set type: small molecule perturbation
Association: gene-small molecule associations by differential expression of gene following small molecule perturbation
Measurement: gene expression by L1000 assay

Increased expression (23):
ANXA4, ARG2, AZGP1, CD9, CD93, CDKN1A, CPE, CRABP2, DIPK1A, EEF1A2, HERPUD1, ID4, IER3, KRT18, KRT19, LYZ, MXRA7, PPP1R3C, RHOB, SMAD3, THBS2, TMSB15A, VWF

Decreased expression (11):
1060P11.3 BCAT1 CHL1 COL1A2 FABP5 HSPA1A KIF14 MMP12 MRPS2 PAEP TNPO1
